Organism: Homo sapiens
Source: Enrichr library LINCS L1000 Chem Pert Consensus Sigs
Set type: genes differentially expressed after treatment with a drug or compound
Resource: https://maayanlab.cloud/sigcom-lincs/#/Download

Up-regulated or higher (238):
A2M, AAMDC, ABCC3, ABLIM3, ACSL1, ADAM12, ADAM9, ADCY7, ADGRF5, AHR, AKR1B10, AKR1C1, AKR1C2, AKR7A2, ALDH1A3, AMIGO2, ANKRD10, APOC1, ARHGEF2, ASNS, ASRGL1, ASS1, ATAD2, AVEN, BPIFA1,
BST2, C1QB, C4BPA, C7, CA2, CAPN2, CCL4, CDC45, CDH11, CDH6, CEBPG, CEMIP, CHAC1, CHN2, CIAO3, CNN3, CNPY3, COL11A1, COMP, CPM, CRISPLD2, CTH, CTSH, CX3CR1, CYP1B1,
DAAM2, DACT1, DDIT3, DDIT4, DDR2, DDX42, DERL1, DHCR24, DHRS2, DNAJA3, DNAJB1, DOCK10, DPYD, DSE, DUSP7, EDIL3, EHD2, EMP1, EPHB2, EPHX1, EXT1, FEZ1, FGG, FKBP5, FUT1,
FUT8, GAB2, GABRE, GALNT10, GAREM1, GCLM, GLS, GMFG, GNAS, GPC3, GPR20, HAPLN1, HERPUD1, HGF, HMOX1, HOXD1, HSPA1A, HSPA6, HSPH1, IFI27, IFI44, IFI44L, IFI6, IFIT1, IFIT3,
IKZF1, IL6, INPP5A, IRF4, ISG15, ITGA4, ITGAE, ITPR3, KCNK3, KCTD12, KIF1A, KRT7, LIMCH1, LOX, LSM5, LY6E, MAOA, MAP4K4, MAP4K5, MDK, MGP, MID1IP1, MRPL11, MSLN, MTHFD2,
MX1, NARS2, NETO2, NMU, NNMT, NPTX2, NUPR1, NXN, OSMR, P3H2, PAK1, PAPSS2, PCDH17, PCK2, PDE10A, PENK, PHGDH, PIEZO2, PIR, PLAAT3, PLAC8, PLEKHA5, PLXNA2, PLXND1, PPARG,
PRR16, PSAT1, PSPH, PTGIS, PTP4A3, PTPRD, PXDN, PYCR1, QKI, RAD21, RBM26, RBM34, RCAN2, RGS4, RIPOR2, RPN1, RTN1, RTN2, S100A2, S100P, SCD, SCNN1A, SERINC5, SERPINH1, SFTPA2,
SFTPB, SFTPC, SGCE, SH3TC1, SHMT2, SLC12A8, SLC1A5, SLC3A2, SLC7A1, SLC7A11, SLC7A5, SLCO3A1, SLIT2, SMAD6, SMAD7, SMC1A, SMYD3, SNAI2, SOAT1, SOX17, SPINK1, SPON2, SQLE, SRGN, SST,
STAB1, STC2, STK39, STT3A, SV2C, TAC1, TAF2, TENM3, TES, TFPI2, TFRC, TGFBI, THBS1, THBS2, TIMP3, TIPARP, TMEM100, TMT1A, TPP2, TRAM1, TREM2, TRIB3, TSC22D3, TXNRD1, TYROBP,
UBB, UFM1, UPK3B, UPP1, UQCR11, VCAM1, VEGFA, XAF1, XBP1, XPOT, ZBTB35, ZHX2, ZNF160

Down-regulated or lower (240):
KYNU, OLFM1, SIK1, STC1, ADCY1, OSR2, VNN1, DDB2, IGBP1, CAPZB, NME4, LIMA1, GPRC5B, QPCT, SLC5A6, TSPAN8, LTF, BASP1, AKAP7, SELENBP1, MFHAS1, STUB1, ESR1, TSC22D1, PLTP,
BTG2, PALLD, MMP12, SPRY2, GRAMD1C, CNN1, DNMBP, TIMM22, PON2, PRKACB, PODXL, GAL, TOX3, IARS2, RNF167, KCNJ16, RPL29, CCN2, IRF6, PERP, PDZK1, MMP8, TUBB4B, CEACAM1, BCL2A1,
IL32, COL9A3, CXADR, SLC39A14, BBOX1, SERPINI1, IMPDH2, FAM8A1, TARBP1, CYFIP2, CLDN10, OGDHL, KIF1B, CXCL8, SCUBE2, LASP1, RGCC, CXCL14, DNAJC12, KAT6B, CGA, CDH1, NFKBIE, LY75, SLC1A1,
SORD, EFNA1, BPHL, LTB, COBL, CST4, CLU, PTPRZ1, GLDC, CD177, APOBEC3B, ESD, CYBA, IL2RG, MYL9, RCAN1, RAB13, TUBB2A, TCIM, PIP5K1B, GNAL, SPINK5, AREG, RHOH, ACAA2,
ECHS1, RHOC, PRTN3, SDC2, LXN, FAM13A, PDE4B, RARRES1, PCNA, PDE8B, CSRP2, CTSS, MMP3, ARG1, FOXC1, PDZK1IP1, CSGALNACT1, CARMIL1, CKB, MREG, CPS1, PFKL, BTG1, ASCL1, ABCG2,
TP53, LTA4H, ARHGEF3, SELENOP, AK1, DUSP2, TUBB2B, TCN1, NEBL, PTCH1, SOX9, MATN2, MMP9, COL4A5, APOD, AMT, CA8, SLC15A2, WWTR1, ADGRE5, MSMB, MARCKSL1, WEE1, TTC39A, DAXX,
APMAP, PRDX1, SVIL, FABP7, NINJ1, SLC27A2, CAV1, CLDN8, TMEM158, OXA1L, HTATIP2, TP63, CD59, CAP2, FERMT1, CDC25B, NFAT5, CLCA2, IGSF3, S100A7, ANXA6, SLC44A4, TSPAN1, HOPX, VCL,
CHPT1, HMGA1, FERMT2, CEP68, TNFAIP6, DLD, CXCL3, TFF1, MMP1, TAPBP, NRN1, GPM6A, SMPDL3A, CST1, FLNA, BDH2, SALL2, COL18A1, RHOB, ZYX, ALDH5A1, PTPRK, SLC22A4, SPTAN1, SFRP1,
ZFP36L2, CHGB, EFHD1, ECI2, SPARC, PLPP3, MAP7, TPD52, CXCL1, MTUS1, ZC3H4, DAZAP2, NELL2, ITGA6, IPO7, SPATA20, TUBB3, DSG1, WASHC4, PROM1, ZBTB38, MACF1, CD1A, CYP26B1, MSL1,
CCL5, CD83, CXCL5, PI3, ADD3, DPYSL3, FCGBP, GAS1, SMIM8, CPA3, SLC26A2, KRT5, ENPP1, EPCAM, EGR2

Set: Lacidipine
